Organism: Homo sapiens
Source: Harmonizome dataset CMAP Signatures of Differentially Expressed Genes for Small Molecules
Set type: small molecule perturbation
Association: gene-small molecule associations by differential expression of gene following small molecule perturbation
Measurement: gene expression by microarray

Increased expression (98):
- ABCB6 (ATP binding cassette subfamily B member 6 (LAN blood group))
- AFDN (afadin, adherens junction formation factor)
- AIM2 (absent in melanoma 2)
- ALDH1B1 (aldehyde dehydrogenase 1 family member B1)
- AMPD3 (adenosine monophosphate deaminase 3)
- AP4E1 (adaptor related protein complex 4 subunit epsilon 1)
- APOLD1 (apolipoprotein L domain containing 1)
- ARHGDIA (Rho GDP dissociation inhibitor alpha)
- ASIC1 (acid sensing ion channel subunit 1)
- ASPHD1 (aspartate beta-hydroxylase domain containing 1)
- B9D1 (B9 domain containing 1)
- BEX4 (brain expressed X-linked 4)
- BMP2K (BMP2 inducible kinase)
- BNIP1 (BCL2 interacting protein 1)
- BTC (betacellulin)
- CADM4 (cell adhesion molecule 4)
- CDX1 (caudal type homeobox 1)
- CNNM4 (cyclin and CBS domain divalent metal cation transport mediator 4)
- CNOT8 (CCR4-NOT transcription complex subunit 8)
- CRYGD (crystallin gamma D)
- CTNS (cystinosin, lysosomal cystine transporter)
- CYP2E1 (cytochrome P450 family 2 subfamily E member 1)
- DAAM2 (dishevelled associated activator of morphogenesis 2)
- DCAKD (dephospho-CoA kinase domain containing)
- DDR1-DT (DDR1 divergent transcript)
- DENND3 (DENN domain containing 3)
- DGCR6L (DiGeorge syndrome critical region gene 6 like)
- DLC1 (DLC1 Rho GTPase activating protein)
- DZIP1 (DAZ interacting zinc finger protein 1)
- E2F4 (E2F transcription factor 4)
- EFR3B (EFR3 homolog B)
- ELSPBP1 (epididymal sperm binding protein 1)
- ETV1 (ETS variant transcription factor 1)
- FGFBP1 (fibroblast growth factor binding protein 1)
- FNDC3A (fibronectin type III domain containing 3A)
- GIT2 (GIT ArfGAP 2)
- GPM6A (glycoprotein M6A)
- H3C3 (H3 clustered histone 3)
- HOOK1 (hook microtubule tethering protein 1)
- HOXA4 (homeobox A4)
- IFNA14 (interferon alpha 14)
- IGHM (immunoglobulin heavy constant mu)
- IKBKE (inhibitor of nuclear factor kappa B kinase subunit epsilon)
- INSIG1 (insulin induced gene 1)
- ISG20 (interferon stimulated exonuclease gene 20)
- JUND (JunD proto-oncogene, AP-1 transcription factor subunit)
- KCNAB1 (potassium voltage-gated channel subfamily A regulatory beta subunit 1)
- KCNJ12 (potassium inwardly rectifying channel subfamily J member 12)
- KLF13 (KLF transcription factor 13)
- KLF6 (KLF transcription factor 6)
- LAMB4 (laminin subunit beta 4)
- LOC647070
- LYPD3 (LY6/PLAUR domain containing 3)
- MEAK7 (MTOR associated protein MEAK7)
- MTERF4 (mitochondrial transcription termination factor 4)
- MVK (mevalonate kinase)
- NDRG1 (N-myc downstream regulated 1)
- NEK11 (NIMA related kinase 11)
- NF1 (neurofibromin 1)
- NOP14-AS1 (NOP14 antisense RNA 1)
- NR2E3 (nuclear receptor subfamily 2 group E member 3)
- OAZ3 (ornithine decarboxylase antizyme 3)
- OPRPN (opiorphin prepropeptide)
- PDGFB (platelet derived growth factor subunit B)
- PELO (pelota mRNA surveillance and ribosome rescue factor)
- PI4K2A (phosphatidylinositol 4-kinase type 2 alpha)
- PLAC4 (placenta associated 4)
- POU2F3 (POU class 2 homeobox 3)
- PPP4R4 (protein phosphatase 4 regulatory subunit 4)
- PRKAR2B (protein kinase cAMP-dependent type II regulatory subunit beta)
- RAB3IL1 (RAB3A interacting protein like 1)
- RAPGEF2 (Rap guanine nucleotide exchange factor 2)
- RAPGEF5 (Rap guanine nucleotide exchange factor 5)
- RBMS2 (RNA binding motif single stranded interacting protein 2)
- REPS2 (RALBP1 associated Eps domain containing 2)
- RIBC2 (RIB43A domain with coiled-coils 2)
- RPL10 (ribosomal protein L10)
- SCN10A (sodium voltage-gated channel alpha subunit 10)
- SERPINB13 (serpin family B member 13)
- SIRPB1 (signal regulatory protein beta 1)
- SIX3 (SIX homeobox 3)
- SLC17A5 (solute carrier family 17 member 5)
- SLC2A5 (solute carrier family 2 member 5)
- SPTLC2 (serine palmitoyltransferase long chain base subunit 2)
- SQLE (squalene epoxidase)
- STARD3 (StAR related lipid transfer domain containing 3)
- SULT1E1 (sulfotransferase family 1E member 1)
- SYK (spleen associated tyrosine kinase)
- THOC5 (THO complex subunit 5)
- TINAGL1 (tubulointerstitial nephritis antigen like 1)
- TMEM144 (transmembrane protein 144)
- TSHR (thyroid stimulating hormone receptor)
- TSKU (tsukushi, small leucine rich proteoglycan)
- UNC119 (unc-119 lipid binding chaperone)
- ZMIZ2 (zinc finger MIZ-type containing 2)
- ZNF224 (zinc finger protein 224)
- ZNF571 (zinc finger protein 571)
- ZNF688 (zinc finger protein 688)

Decreased expression (98):
ADGRG2, BCKDHA, BDNF, BTF3P12, C17orf75, C1orf159, CCNA1, CDADC1, CIAO3, CLEC16A, COCH, COQ4, CPEB1, CTDNEP1, CTPS2, CXCL1, CXCL3, CYP17A1, CYP7B1, DCAF17, DDX54, DOLK, FBXL6, FGD1, FHOD3,
FZD8, GLDC, GSDMD, GTF2H2B, GTF2H3, H2AC14, H2BC11, H3C2, HERC6, HIKESHI, HIRIP3, IFT54, INPP5E, ITGB2, JHY, KBTBD4, KLF11, KLF2, KLF7, KRT15, LHPP, LRRK1, LZTR1, MFSD12, MGMT,
NCS1, NPR3, NRSN2, NT5E, NUP62CL, P3H1, PDE12, PDE6C, PDLIM2, PIGL, PLAC8, PLCD1, POTEKP, PRMT7, PRR15L, PRSS2, PSMB8, PTBP2, PTCD2, PTPN9, RAI2, RARS1, RBL1, RMND1, RPUSD2,
SAXO6, SERPINB2, SLC39A7, SLC41A3, SMU1, SPAG4, TAF12, TEX30, TNNT1, TRAPPC14, TRIM58, TRMT1L, TSPAN1, TSPAN15, TTLL7, ZBTB25, ZC3H12A, ZDHHC18, ZFHX3, ZFP69B, ZNF23, ZNF611, ZNF862

Set: piperacetazine-5834
